Organism: Homo sapiens
Source: Harmonizome dataset CM4AI KOLF21J CRISPRi Gene Perturbation Atlas
Set type: gene perturbation
Association: gene-gene perturbation associations by differential expression of gene A following perturbation of gene B
Measurement: gene expression by RNA-seq

Increased expression (234):
PLEKHG7, DNAAF1, ABCG5, ARSI, GNA15, OVOL1, GH2, CARD6, DCAF4L1, GLUD2, SOX4, NUTM2A, PCDHB11, ZMYND10, MYH6, FNDC1, SLC37A2, ICAM1, SYT15B, ACADL, TECTB, PLAAT4, PRELP, CYTIP, TMEM132C,
STEAP4, TNNI2, RNASE9, HLA-DRA, BSND, SLC46A2, PBOV1, SCN2B, ROBO4, GPR52, NAPSA, REM1, TM4SF20, OTUD6A, UBE2U, CA7, TSHZ1, GNAT2, MS4A15, TMEM71, PCDHGA12, ARSF, HCRTR2, NRAP, OR10A3,
ADTRP, ADH1C, C21orf140, CCL3L3, GYPB, HLA-DPA1, TMEM217, DTL, SPATA31H1, ASB11, KRT80, SPRR2F, SMLR1, IFIT1B, BDKRB1, SRPK1, OR51M1, IMPG1, GPR35, GNGT2, MISP3, PRRT1B, LOC124906010, H4C12, GLYATL1B,
MAJIN, MEIOSIN, H2BW2, SPDYE9, DNAAF8, HTR3C, CNTN6, TEX101, TMIE, RAB44, ZNF98, CFHR4, CFHR3, TMEM212, PHF24, HRH1, THPO, C3orf80, ULBP1, SOAT2, NPIPB8, CDKN2A, CDSN, ARMS2, RASAL3,
MYOC, TBX3, SCRT1, LURAP1L, DSPP, CXCR5, RBFA, NXNL1, ZNF541, CEBPE, HSD17B13, ADGRA1, VNN1, CLRN1, WFDC8, TMEM132E, FNDC8, EBF2, ZNF215, NUTM2B, C5AR2, LPAR5, ANKRD33, CIDEA, CMTM2,
KCNC2, TP53AIP1, ADAM8, SPATA3, GPR62, SLC38A8, ERVV-1, PLA2G2C, KCNA3, HLA-DMB, FKBP1C, SLC17A6, CFH, TPPP3, SPEF1, KLK7, TCP11X2, HUS1B, TRIM50, NUPR1, IL1A, TRHR, CHI3L2, CDK20, PPP1R14C,
CHST5, SLC8A3, GREM1, MAGEC3, ASCL2, OR10G4, GRAP2, PIK3R6, ANGPTL6, NKPD1, A1CF, APOL1, PRAP1, PPEF2, FXYD3, CD3E, TEX38, ANKRD30B, ICAM2, UBD, SI, VPS52, TEKT3, POLE, MCAT,
RDX, EVC, RNF2, PPFIA2, GFOD1, FBXL20, PGAP3, KCNK1, TDRD12, KCNH6, ARMC7, TPK1, OAF, LRRC55, RNF227, C11orf96, ENTPD8, ELL3, CD83, CD300LF, CRB1, SLC16A6, CSNK2B, LYPLAL1, MMP2,
ETF1, MED8, BTC, GNE, EIF1AD, RETSAT, CACNA2D1, IGSF1, RLN2, ANXA3, GRIPAP1, MTSS1, THBS4, ABCA5, FMNL3, RAP2B, LRRFIP2, HNRNPUL2, SSX2IP, ZNF20, C4orf36, CYB5R4, TPRG1L, KCNK12, SLC44A5,
HBEGF, ZNF226, CENPM, CAV2, MTO1, AP1S3, MAML3, SCGB2B2, REXO5

Decreased expression (98):
SERF1A AKAP14 PVALEF C1QTNF3 ZNF658 GSDMA POU3F2 CCER2 LRRC45 ADIRF RPA4 TMEM190 SULT2A1 SNTN CD70 ACE2 GALC PGLYRP1 KCNK7 LONRF2 ZNF835 CIROZ H4C11 GREP1 LRRK2
CCDC62 UNC13C OXCT2 NFIX SLC52A1 HOGA1 FABP12 SPINT4 NGF PRSS3 MEI4 EMC4 GIT1 EFNA2 FOXA3 SOD2 BGN NOXRED1 GRK7 SHROOM3 PCOLCE2 LY6E FLVCR2 RNF214 KAT14
LXN MON1B TLCD4 SLC4A10 NDNF ITGA1 DPH7 HYDIN CACNB1 EIF2AK4 ZNF536 WDSUB1 FDX1 TMEM43 MYO1C CATSPERT RNASEL ADAMTS7 SLC1A1 DHCR24 POLR3A LAMA1 ATF3 NDFIP1 PLPP5
CNIH2 FOXI3 ZNF155 PYDC1 IPO13 SNX15 AOC2 ZNF700 PM20D1 NOL3 CKS2 TCF12 HABP4 ZNF699 CYP20A1 CASD1 KRT18 ATP6V0E2 ZMAT1 ARL16 CENPB YBX3 KIF2A

Set: E2F8
E2F transcription factor 8. This gene encodes a member of a family of transcription factors which regulate the expression of genes required for progression through the cell cycle. The encoded protein regulates progression from G1 to S phase by ensuring the nucleus divides at the proper time. Multiple alternatively spliced variants, encoding the same protein, have been identified. [provided by RefSeq, Jan 2012] (NCBI Entrez Gene Database, 79733)
